Organism: Homo sapiens
Source: Harmonizome dataset LINCS L1000 CMAP Chemical Perturbation Consensus Signatures
Set type: small molecule perturbation
Association: gene-small molecule associations by differential expression of gene following small molecule perturbation
Measurement: gene expression by L1000 assay

Increased expression (218):
RPP38, TNFRSF17, UBE2J1, LIMK2, ERBB4, PNOC, STK38L, ATP11B, SKIC3, UPF2, LRRC8D, USP25, FUT8, LNPEP, SLAMF7, PRND, APC, INTS13, CNNM1, SGMS1, CTNND1, PRMT2IP, SLC38A2, CCDC198, ALAD,
NARS1, USP8, SLITRK3, KCNN2, KANK1, PSG3, PLXNC1, PAWR, FCGR3B, CSF2RB, TOGARAM1, PPM1B, ECSIT, IBTK, PPCDC, ZFR, STAT1, FNBP1, ADAM10, ADAR, E2F8, ZBED4, AUNIP, MAML1, IZUMO4,
USP32P2, BRCA2, LRPPRC, EIF3D, AMACR, HSPA2, ZFAND5, MINDY2, TSLIG3A, ANKRD27, FBXO28, TESPA1, ATF7IP, CELF2, OTUD4, CLDN1, FRMPD4, MIEF1, CSDC2, ADGRE3, IREB2, MYH8, NUDT15, ATP5F1A, PWAR5,
UBXN2B, RAB3B, AGL, ENTREP2, GRAMD2B, PAIP2B, GATA6, CCNA1, ADAM2, MTAP, CMAHP, NECTIN3, EHD3, FBXW11, MC4R, ZNF692, GLS2, PLEK, CCKBR, HIGD2A, ADAMTSL3, TBC1D9B, MYO3A, CAAP1, ZNF146,
CDC42BPA, CLDN16, MZB1, DPP4, SESN1, FCN1, UBP1, MAPK1IP1L, EDRF1, AP3D1, MYO5A, CALCB, UBE3A, PSG6, HAUS6, LARS1, YTHDC1, DHFR, URB2, USP48, TEX2, TLR7, SYN3, SHCBP1, RNF6,
HSPA9, MLLT3, INAVA, ATXN7, GMEB1, PAPOLA, GFI1B, RUNX1T1, AGTPBP1, FKBP11, CSPP1, RBM8A, SLC6A12, ST6GAL1, EDNRB, SORL1, PEX5L, IMMT, PGK2, KIF3A, ZBTB38, PTPRG, PRDM1, NUP133, EREG,
RC3H2, KAT6B, CALCA, WASF3, DFFB, SYNJ2, TMCC2, CXCL5, COBLL1, SLC35D1, MMP12, CASP5, AFDN-DT, IVD, MCM3, CSNK1G3, TARS1, SLC12A1, RAB3GAP1, FHOD3, NID1, MS4A2, C22orf46P, NPTN, TUBG1,
BMP2K, CAPRIN2, TSPAN12, PSORS1C1, MCF2, ARSL, RIPOR2, VWA8, AGPAT5, MFAP5, ARHGAP26, USP32, XPO7, CEP350, CDKL1, TLE4, TOPORS, PIP5K1B, GPR4, RAD51, RBM41, SAMHD1, GLDC, BICRAL, PANK4,
EIF2S1, AOX1, MFHAS1, PPIP5K2, MTHFD1, VAV3, ATRNL1, IL18R1, NR1H2, ADAM19, LRRC2, GLRA3, MAP4K5, DAG1, DNM1L, VPS13A, NR1D2, LDHAL6B

Decreased expression (230):
TIMM17B, MDK, CRIP1, CYB561, PQBP1, WIF1, CIB1, SEMA4F, MAP3K12, MEAF6, C1QL1, PLP2, H2AC13, MGP, TIMP2, TMT1A, NDUFB11, LYRM9, RAMP1, POR, PRKAG1, ARF5, SNTA1, MAGED2, PCOLCE,
SLC16A6, TAFAZZIN, ATP6V1F, COX7A1, CIAO2B, CD52, PPIH, SS18L2, DERL2, KAZALD1, DBH, H2AC14, LAGE3, CFD, ZFHX2, ZNF76, NFU1, CACNA1F, PDCD6, NAAA, GGT5, POLR2H, DLX6, CLEC10A, PPP2R5A,
CLEC3B, SLC6A7, MSX1, FBXO40, MT1F, DCTN3, WNT11, ARL3, PRAF2, ACSF2, HSBP1, CXXC4, HAT1, PLXNA3, UBE2L6, GLOD4, KLHL36, IFT52, STRA6, TIMP1, TCIRG1, MARCHF1, TMEM208, DOCK1, COPZ2,
CYTL1, PYGO1, ZNF821, AVPR1A, FOLR2, DHX58, RAB13, ELN, CD9, TPK1, CD209, ECI2, PFDN5, LMAN2L, CIDEA, THNSL2, MFAP4, ZNF785, DUOX1, ALOX15, CCL2, TIMP4, SPINK5, CDK5, NSG2,
TSPO, COL9A3, ATRAID, DNALI1, GPKOW, HADHA, CRTAP, RHOC, EIF2B5, SLC35A2, GAD1, RNFT2, FGF3, SFXN3, HCCS, GJA4, PHYH, EIF4A1, AIP, DCTN5, RPA3, HHAT, TCTN1, NR1H3, DLX5,
DCTPP1, RALY, EMP1, ACE, ANPEP, DPH5, GSTT2, CD34, STXBP1, AP1B1, PDK3, FAM3A, PDE2A, ASB13, TRAPPC2L, COA1, MPV17, TSR2, HGSNAT, PDGFC, CBFA2T2, POGLUT2, PCOLCE2, GSTO1, STK39,
G6PD, MZT2A, GLT8D2, FHOD1, CRIP2, GLB1, CDKAL1, P3H4, CITED1, SYNM, EMP3, CSNK1D, MATN4, ASIC4, SLC35H1, B4GAT1, ATP6V0E2, WDR13, CRABP2, RNASE1, NDUFB2, COLGALT2, CDK16, MAPK3, EFEMP1,
DPEP2, MCUR1, CYBRD1, SLC35A1, HLA-DRB6, F8, F13A1, IFNGR2, SLIT1, EYA1, RORC, SULT1A2, EDC4, RPS6KB2, PIGT, IBSP, TRPC4AP, NCBP2, ACAN, EFNA3, HDAC11, GABRE, TCN2, METTL9, SLC26A10P,
TMEM50B, VPS4A, ROR2, SDF2, NUP93, COL13A1, RND2, MIR9-1HG, HLA-DMA, MT1HL1, HAUS4, BEX1, COL11A2, PFKFB4, GAGE1, TYMP, PDCD1, PEX19, TBXA2R, THBS3, SIVA1, PRR14L, FN3KRP, GALNT12, IGF2BP3,
RALGDS, MXRA7, HOXA5, MLX, BCKDHA

Set: BRD-K01615696
